Set: PDCD1LG2
Species: Homo sapiens
Database: Harmonizome dataset LINCS L1000 CMAP CRISPR Knockout Consensus Signatures
Description: programmed cell death 1 ligand 2.  (NCBI Entrez Gene Database, 80380)
Link: https://ncbi.nlm.nih.gov/gene/80380
Set type: gene perturbation
Association: gene-gene associations by differential expression of gene A following perturbation of gene B
Measurement: gene expression by L1000 assay

Increased expression (249):
DNAJA3, ZNF589, HOPX, TENT5A, SFTPC, PCNA, MAGEA3, RPS4Y1, RNASE1, ANO1, HPGD, ADAT1, SFTPB, LPCAT1, TYMS, CALML5, AGR2, PEG3, SFTPA2, CEACAM6, IL13RA2, HOXB6, CD163, KRT1, TMEM45A,
ITPRID2, KRT2, TFF3, KDM5D, DMD, HAL, TENT4A, NBPF10, MGLL, IGF2BP3, BLTP2, UGT2B17, KRT17, KIF14, PTCH1, REV3L, LCP1, CGA, VWF, PDZD2, LMO3, CAV1, SFRP1, CTSV, BTBD3,
S100P, TPD52, PLCB4, COL4A2, RPS6KA5, MSX1, SFTPD, WSB1, DDX21, NES, SCGB1A1, C1QA, GPC3, SEC14L1, SCGB1D2, DSG1, MAGEA12, HOMER2, APOD, ATP8A1, C4BPA, DNMT1, ABCG1, VSIG4, MAN2A1,
DAPK1, CCT5, KLF5, PGC, CXCR4, ST6GALNAC2, SRSF1, NLRP2, SLIT2, LMNB1, TACC1, PRC1, TRIO, PLPP2, LORICRIN, NKX2-1, PODXL, FXYD6, EIF4G1, LRIG1, DSC1, TSPAN13, ELAPOR1, PDIA4, DHFR,
RAD23B, TNFSF4, BRD4, ITM2A, FOXF1, FMOD, DENND2A, SYBU, STK25, NEAT1, CDSN, SUV39H1, CCP110, HOXB2, ADORA2B, DNAJB6, PAX6, CNPY3, PLCXD1, SPINK2, RASSF2, LMNB2, FAM3C, AGAP1, RBM26,
PKP2, NETO2, LRRFIP1, ALOX5AP, FBN1, LAPTM4B, USP7, SRD5A1, MGP, MMP2, NSFL1C, FCER2, MYBPC1, KIF20A, CYP2B6, IMPA2, FOXM1, CTSE, PSMB5, TRIM44, SLC26A2, OXA1L, NID1, DPP8, PGK1,
LCE2B, SLCO4A1, CDA, MCM2, SNX5, EP300, DDX3Y, HOXB7, DOCK9, PRKDC, SCGB2A2, PCGF3, ADARB1, ZNF750, TNNC1, AMIGO2, SERPINB5, KRT16, POLR3K, MIA, COL6A1, TACC3, ANXA3, NFATC3, MARCO,
MEX3D, TIMM22, TUBG1, COLEC12, IKZF1, SNHG14, LRPAP1, SCD5, LAMP5, ITPR3, CACNA2D2, MTUS1, ACP6, LYPD3, CAMP, C7, SPINK5, PXDN, F13A1, HNRNPA3, IRF8, CELF1, RESF1, GALNT12, SERPINB2,
SLCO2B1, MARCHF3, FUS, NSD2, BTNL8, NRN1, SERPINB3, AMDHD2, PBX1, TNPO1, CBX1, ANK3, ABHD3, PCLAF, VPS35, VPS72, NOVA1, TASOR2, ABCA1, RFTN1, FABP7, CDH5, FZD6, ALOX15B, CYP26B1,
SPDL1, LYVE1, COL4A1, SELENOP, UBE3C, MYH11, DUSP4, CENPM, CTSA, CCDC86, GAS7, FAR2, SMCHD1, KIF18B, CHCHD3, HP, PLCB3, SNRNP25, MGRN1, KRT10, RHOBTB2, CD70, APLP2, FGFR1

Decreased expression (250):
DIPK1A, CYP1B1, CFB, CEMIP, COL11A1, DMTF1, MSMO1, MAL, CXCL12, H2AC6, PLAAT4, KRT19, ADD3, YPEL5, HMGCS1, DNAJC15, GREM1, AGTR1, PSMB9, LXN, THBS2, RCBTB2, BBOX1, DNAJC12, LPAR6,
CHST15, XIC, NEU1, EVI2A, STC1, IFI27, DEFB1, MSMB, ALDH8A1, PDCD4, BAMBI, INHBA, IFIT1, STEAP1, DNAJB9, VCAM1, ABHD4, UBE2L6, SC5D, LCN2, ID4, KCNJ16, PDZK1, AOC1, SYNE3,
HSPA1A, ISG20, FHL1, PCK1, AQP3, ARG2, PLSCR1, PSMB8, ITM2C, ALDOB, POLR2D, ADIRF, CAPG, TBC1D9, DDX10, ASS1, DPEP1, DCXR, GLUD1, WASHC3, GBA3, CTBP2, H2BC5, TRIM8, NOX4,
SNHG32, SUGCT, PDZK1IP1, VCAN, ABAT, RGCC, IRF7, KRT15, PRUNE2, ARMCX1, TNFAIP3, IFITM2, SLC4A4, TACSTD2, ASPN, BTF3P11, DNAJC6, SLC12A1, STAT1, TM9SF3, CDH6, MMP7, SULF1, KRT13, FXYD2,
AEBP1, TXNDC9, IFITM1, KYNU, CDKN1A, PPP1R3C, PLAU, REG1A, CLDN7, CSTA, HERC6, ALOX5, TFPI2, ESD, ARPP19, CAPN1, CDH1, ARMCX2, FKBP11, OLFML3, SLC16A4, SERINC5, CSRP2, CYBA, SUPV3L1,
NRXN2, MLF1, PCCA, HLA-F, ACP3, EIF5A, ATF3, DDAH2, IFI6, OGA, SLC44A4, TKTL1, NEBL, FAM111A, ISG15, DAXX, LMCD1, RGS10, ORC4, BPHL, DCN, LTF, PRKACB, TENT5C, UCHL1,
TMEM243, PLEKHA5, FCER1A, BLNK, NFE2L2, NPY1R, DNAJB4, ZFP36L2, ZBED2, EPCAM, KL, GRB14, NFKBIE, IFI44, EHHADH, PRKCI, SH3TC1, HLA-B, SIRT5, SCN3A, SAT1, RAP1B, PHF11, FZD1, SLC7A11,
RCAN1, TUBB2A, SLC48A1, C1GALT1, GNG11, TAPBP, HOXD3, CHAC1, CRYBG1, AGT, PLCL1, MCUR1, OARD1, TP53TG1, CYP27B1, CD58, KLK3, ELF3, RFNG, GMPR, PYCARD, GALNT3, ZMYM2, DERL2, LRP2,
PAH, GLYAT, DOK5, AHSP, PCLO, AOX1, MAOA, DPYS, H1-2, PRRG1, R3HDM4, HAT1, CTSK, NMRK1, PLPPR1, CSGALNACT1, C1orf54, PCP4, CLDN10, ECM2, MME, B3GNT2, SIGIRR, NT5E, GTF3A,
IL7R, CLIC1, SERPINI1, LYRM1, PPP2R3C, SST, RTP4, NEDD4, DYRK3, AKR1C3, VAMP8, RGS4, CDH16, ATP6V1B1, TM4SF1, TNF, CST1, IRF9, PRKCA, UFM1, FAM171A1, G0S2, H1-10, ZFAND1, TAP1
